# CPC019 PC3 6H-BRD-K84106030-10.0

Organism: Homo sapiens
Source: Enrichr library LINCS L1000 Chem Pert
Set type: genes differentially expressed after treatment with a drug or compound
Resource: https://clue.io/

Up-regulated or higher (18):
ZNF10, SNCA, C5, KDR, LYPLA1, CCL25, NOTCH1, ANKRD12, ASRGL1, ADH5, CD81, PTPRC, SLC27A3, ABCE1, IER3IP1, C2CD5, GRID2, HSD17B11

Down-regulated or lower (18):
ADSS2, AKT1, ALDH4A1, ALMS1, ATG9A, BBS4, CCNL2, CREB3L1, FOXG1, ITGA8, KAZALD1, LDLRAP1, MAPKAPK2, NR2C2, NR2E1, RECK, STX1A, ZNHIT6
